Set: CPC001 HCC515 24H-angiogenesis inhibitor-10.0
Species: Homo sapiens
Database: Enrichr library LINCS L1000 Chem Pert
Set type: genes differentially expressed after treatment with a drug or compound
Resource: https://clue.io/

Up-regulated or higher (98):
- ALDH18A1 (aldehyde dehydrogenase 18 family member A1)
- ANP32A (acidic nuclear phosphoprotein 32 family member A)
- ARID5A (AT-rich interaction domain 5A)
- ASB4 (ankyrin repeat and SOCS box containing 4)
- ASRGL1 (asparaginase and isoaspartyl peptidase 1)
- C11ORF48
- C2CD5 (C2 calcium dependent domain containing 5)
- C5 (complement C5)
- CAPG (capping actin protein, gelsolin like)
- CASKIN2 (CASK interacting protein 2)
- CCL25 (C-C motif chemokine ligand 25)
- CDH3 (cadherin 3)
- CDHR1 (cadherin related family member 1)
- CDK5R1 (cyclin dependent kinase 5 regulatory subunit 1)
- CEP104 (centrosomal protein 104)
- COL8A2 (collagen type VIII alpha 2 chain)
- CRTAP (cartilage associated protein)
- CTRB2 (chymotrypsinogen B2)
- CYP2E1 (cytochrome P450 family 2 subfamily E member 1)
- CYP2W1 (cytochrome P450 family 2 subfamily W member 1)
- DMP1 (dentin matrix acidic phosphoprotein 1)
- DNAH9 (dynein axonemal heavy chain 9)
- DNAJB4 (DnaJ heat shock protein family (Hsp40) member B4)
- DOCK6 (dedicator of cytokinesis 6)
- DPF2 (double PHD fingers 2)
- DRD2 (dopamine receptor D2)
- DYNC2LI1 (dynein cytoplasmic 2 light intermediate chain 1)
- EDA2R (ectodysplasin A2 receptor)
- ENDOU (endonuclease, poly(U) specific)
- EPOR (erythropoietin receptor)
- EPS8 (EGFR pathway substrate 8, signaling adaptor)
- ERLIN1 (ER lipid raft associated 1)
- FAM234B (family with sequence similarity 234 member B)
- FBXO9 (F-box protein 9)
- FOXRED2 (FAD dependent oxidoreductase domain containing 2)
- GATA3 (GATA binding protein 3)
- GFUS (GDP-L-fucose synthase)
- GNAT1 (G protein subunit alpha transducin 1)
- GRID2 (glutamate ionotropic receptor delta type subunit 2)
- INPP5B (inositol polyphosphate-5-phosphatase B)
- IRF5 (interferon regulatory factor 5)
- ITSN2 (intersectin 2)
- JUN (Jun proto-oncogene, AP-1 transcription factor subunit)
- KLHL9 (kelch like family member 9)
- LAMA2 (laminin subunit alpha 2)
- LAMP1 (lysosome associated membrane protein 1)
- LGALS8 (galectin 8)
- MAIP1 (matrix AAA peptidase interacting protein 1)
- MAU2 (MAU2 sister chromatid cohesion factor)
- MOCS2 (molybdenum cofactor synthesis 2)
- MVB12B (multivesicular body subunit 12B)
- NPBWR2 (neuropeptides B and W receptor 2)
- NPEPL1 (aminopeptidase like 1)
- NQO2 (N-ribosyldihydronicotinamide:quinone dehydrogenase 2)
- PKLR (pyruvate kinase L/R)
- PLXNA1 (plexin A1)
- PMP22 (peripheral myelin protein 22)
- PPP1R14B (protein phosphatase 1 regulatory inhibitor subunit 14B)
- PREPL (prolyl endopeptidase like)
- PRR16 (proline rich 16)
- PRX (periaxin)
- PTMA (prothymosin alpha)
- RBM15B (RNA binding motif protein 15B)
- REEP4 (receptor accessory protein 4)
- RFPL2 (ret finger protein like 2)
- RFX1 (regulatory factor X1)
- RGS5 (regulator of G protein signaling 5)
- RPA1 (replication protein A1)
- RPL18 (ribosomal protein L18)
- RREB1 (ras responsive element binding protein 1)
- RRP8 (ribosomal RNA processing 8)
- SIKE1 (suppressor of IKBKE 1)
- SLC27A3 (solute carrier family 27 member 3)
- SLC29A1 (solute carrier family 29 member 1 (Augustine blood group))
- SLC30A10 (solute carrier family 30 member 10)
- SLC3A2 (solute carrier family 3 member 2)
- SNCA (synuclein alpha)
- SOX11 (SRY-box transcription factor 11)
- SPINK2 (serine peptidase inhibitor Kazal type 2)
- SPPL2B (signal peptide peptidase like 2B)
- SSTR3 (somatostatin receptor 3)
- ST3GAL6 (ST3 beta-galactoside alpha-2,3-sialyltransferase 6)
- STXBP2 (syntaxin binding protein 2)
- SYT11 (synaptotagmin 11)
- THAP11 (THAP domain containing 11)
- TRIM13 (tripartite motif containing 13)
- UMPS (uridine monophosphate synthetase)
- VIPAS39 (VPS33B interacting protein, apical-basolateral polarity regulator, spe-39 homolog)
- WNT7A (Wnt family member 7A)
- WSB1 (WD repeat and SOCS box containing 1)
- WSB2 (WD repeat and SOCS box containing 2)
- YRDC (yrdC N6-threonylcarbamoyltransferase domain containing)
- ZNF783 (zinc finger protein 783)
- ZNF79 (zinc finger protein 79)
- ZNF839 (zinc finger protein 839)
- ZNF84 (zinc finger protein 84)
- ZNHIT2 (zinc finger HIT-type containing 2)
- ZNHIT6 (zinc finger HIT-type containing 6)

Down-regulated or lower (68):
ZSCAN5A CHD3 ADCYAP1 RAD9A ATXN7L1 NFX1 DPM2 ZC3H7B AJAP1 ADAMTS2 ZSWIM1 FZD2 ATP2C1 GLRX COCH ELK4 DEXI CNTLN GPATCH3 BTN3A1 POU3F2 CACNA1I CALCRL ATF5 DNAJA2
SPAG7 HBB ITGB5 ADCY2 ATP5MJ CLDN7 CFH GABRA4 BIN3 PPP1R17 FAM53B CALU ASMT GSDME ADCY9 HROB CTAG2 CD84 WASF3 EHD2 DSP ATP5PO APBA1 BRAP ATF7IP
ACKR4 CCHCR1 CEACAM5 DHRS12 EIF4ENIF1 ADA HOXB8 GPRASP3 ARHGAP33 HTR3A GYG2 BEX4 ARHGAP35 GARRE1 ELF4 AGK CAPN1 OXCT1
